Gene set: AW-10-0667_10uM
Species: Homo sapiens
Database: Harmonizome dataset NIBR DRUG-seq U2OS MoA Box Gene Expression Profiles
Description: Dose=10uM, Clofibrate (Novartis, 2796)
Link: https://pubchem.ncbi.nlm.nih.gov/compound/2796
Set type: drug perturbation
Association: gene-drug perturbation associations by differential expression of gene following drug perturbation
Measurement: gene expression by RNA-seq

Increased expression (10):
RPS16, RPL36A-HNRNPH2, VAPA, IRGM, UBB, CSNK2B, DNAJC7, TIMM8B, NDUFB9, RPS18

Decreased expression (2):
- RAB5IF (RAB5 interacting factor)
- PGAM4 (phosphoglycerate mutase family member 4)
